# Artesunate_SW 900

Organism: Homo sapiens
Source: Harmonizome dataset Tahoe Therapeutics Tahoe 100M Perturbation Atlas
Set type: drug perturbation
Association: gene-drug perturbation associations by differential expression of gene following drug perturbation
Measurement: gene expression by RNA-seq

Artesunate perturbation in SW 900 cell line (Tahoe Therapeutics)

Increased expression (100):
ASPH, MYH9, EXT1, APLP2, TMEM156, VEGFA, SMAD3, DCBLD2, VCL, SEPTIN9, PHLDA1, NRP1, SVIL, NTN4, NR3C1, MCL1, CRIM1, PITPNC1, RPL3, TBC1D8, GLUL, CDH11, ERRFI1, LTBP1, TPM3,
ATP2B1, FLNA, NHS, GLIS3, ADAR, TXNRD1, HIPK2, SPRED2, PELO, GALNT2, HIVEP2, LDHA, VCAN, MAP1B, SRRM2, OSMR, DUSP5, ZSWIM6, PDLIM5, HSPA8, TOP1, APP, RUNX2, HNRNPH3, ACTR3,
WWTR1, AGAP1, MAPKAPK2, RICTOR, NPTN, COPA, SUPT5H, AKAP12, NPAS2, TSPYL2, GPATCH2L, SHB, TIPARP, MYO10, ITGA2, MSN, SRSF5, SLC6A6, BICC1, PHC2, ASAP1, FHL2, PLEC, NUMA1, MACF1,
EEF2, ATXN1, SAMD4A, MAP3K9, LAMA4, NCOR2, RFFL, ENAH, TFPI, RDH10, PRKAR1A, RAB10, YBX3, KSR1, SSH1, ERBIN, GPCPD1, PPP1R15A, MLPH, ETV3, ADORA2B, SGMS2, DHX15, IL6ST, MGAT5

Decreased expression (100):
- PTGS2 (prostaglandin-endoperoxide synthase 2)
- CYP1B1 (cytochrome P450 family 1 subfamily B member 1)
- HSP90B1 (heat shock protein 90 beta family member 1)
- PTMA (prothymosin alpha)
- SQSTM1 (sequestosome 1)
- TMSB10 (thymosin beta 10)
- HSPA5 (heat shock protein family A (Hsp70) member 5)
- TPT1 (tumor protein, translationally-controlled 1)
- HLA-B (major histocompatibility complex, class I, B)
- S100A6 (S100 calcium binding protein A6)
- FTL (ferritin light chain)
- FN1 (fibronectin 1)
- NRG1 (neuregulin 1)
- ZFP36L1 (ZFP36 like 1 zinc finger CCCH-type)
- SCD (stearoyl-CoA desaturase)
- TMSB4X (thymosin beta 4 X-linked)
- VIM (vimentin)
- IRF2BP2 (interferon regulatory factor 2 binding protein 2)
- SOX4 (SRY-box transcription factor 4)
- HSP90AA1 (heat shock protein 90 alpha family class A member 1)
- CXCL8 (C-X-C motif chemokine ligand 8)
- TMEM165 (transmembrane protein 165)
- ARID4B (AT-rich interaction domain 4B)
- B2M (beta-2-microglobulin)
- IER3 (immediate early response 3)
- RBPJ (recombination signal binding protein for immunoglobulin kappa J region)
- GBE1 (1,4-alpha-glucan branching enzyme 1)
- ACTG1 (actin gamma 1)
- P4HB (prolyl 4-hydroxylase subunit beta)
- ZMYND8 (zinc finger MYND-type containing 8)
- RPL35A (ribosomal protein L35a)
- ITGA1 (integrin subunit alpha 1)
- RPL31 (ribosomal protein L31)
- SLC25A37 (solute carrier family 25 member 37)
- GAPDH (glyceraldehyde-3-phosphate dehydrogenase)
- HMGA2 (high mobility group AT-hook 2)
- HILPDA (hypoxia inducible lipid droplet associated)
- RPL26 (ribosomal protein L26)
- RPS6 (ribosomal protein S6)
- RAI14 (retinoic acid induced 14)
- RPS29 (ribosomal protein S29)
- RPS8 (ribosomal protein S8)
- RPS24 (ribosomal protein S24)
- TFPI2 (tissue factor pathway inhibitor 2)
- TAS2R14 (taste 2 receptor member 14)
- SERPINE2 (serpin family E member 2)
- LCORL (ligand dependent nuclear receptor corepressor like)
- RPL34 (ribosomal protein L34)
- GNAS (GNAS complex locus)
- PDIA3 (protein disulfide isomerase family A member 3)
- NDRG1 (N-myc downstream regulated 1)
- KDM3A (lysine demethylase 3A)
- IRAK3 (interleukin 1 receptor associated kinase 3)
- POLR2A (RNA polymerase II subunit A)
- RPL38 (ribosomal protein L38)
- HMGA1 (high mobility group AT-hook 1)
- GFPT1 (glutamine--fructose-6-phosphate transaminase 1)
- AP3B1 (adaptor related protein complex 3 subunit beta 1)
- ARL6IP1 (ARL6 interacting reticulophagy regulator 1)
- LOC102724023 (glutamine amidotransferase class 1 domain containing 3B)
- TMEM263 (transmembrane protein 263)
- RACK1 (receptor for activated C kinase 1)
- IFI27 (interferon alpha inducible protein 27)
- ZC3HAV1 (zinc finger CCCH-type containing, antiviral 1)
- RPS27A (ribosomal protein S27a)
- FTH1 (ferritin heavy chain 1)
- KDM5B (lysine demethylase 5B)
- MTDH (metadherin)
- CALM2 (calmodulin 2)
- ASH1L (ASH1 like histone lysine methyltransferase)
- KPNB1 (karyopherin subunit beta 1)
- RPLP1 (ribosomal protein lateral stalk subunit P1)
- RPS25 (ribosomal protein S25)
- RPL37A (ribosomal protein L37a)
- SPAG9 (sperm associated antigen 9)
- NUCKS1 (nuclear casein kinase and cyclin dependent kinase substrate 1)
- HNRNPH1 (heterogeneous nuclear ribonucleoprotein H1)
- PLEKHA5 (pleckstrin homology domain containing A5)
- RPL36 (ribosomal protein L36)
- CADM1 (cell adhesion molecule 1)
- DENND4C (DENN domain containing 4C)
- RPS21 (ribosomal protein S21)
- P4HA2 (prolyl 4-hydroxylase subunit alpha 2)
- NPEPPS (aminopeptidase puromycin sensitive)
- ANKHD1 (ankyrin repeat and KH domain containing 1)
- SOD2 (superoxide dismutase 2)
- OSBPL8 (oxysterol binding protein like 8)
- RPLP2 (ribosomal protein lateral stalk subunit P2)
- WDR45B (WD repeat domain 45B)
- S100A10 (S100 calcium binding protein A10)
- RTN3 (reticulon 3)
- PLIN2 (perilipin 2)
- SPDYA (speedy/RINGO cell cycle regulator family member A)
- ZCCHC7 (zinc finger CCHC-type containing 7)
- FAM20C (FAM20C golgi associated secretory pathway kinase)
- SLC38A1 (solute carrier family 38 member 1)
- APBB2 (amyloid beta precursor protein binding family B member 2)
- CENPF (centromere protein F)
- RPL30 (ribosomal protein L30)
- CEP350 (centrosomal protein 350)
